Mouse ovary 90 days vs 180 days GSE14937 aging:349
Mus musculus, Enrichr library Aging Perturbations from GEO

Study: GSE14937
Set type: genes differentially expressed between older and younger samples
Resource: http://www.ncbi.nlm.nih.gov/geo/

Up-regulated or higher (297):
2610524E12Rik, 5830420C07Rik, 9930111J21Rik2, A030012G06Rik, A830049F12Rik, Acadl, Acp5, Acta2, Actg2, Agpat3, Akr1a1, Akr1b7, Alas1, Aldh1a1, Aldh2, Angptl4, Anxa2, Arpc1b, Atp5f1d, Atp5if1, Atp5mc1, Atp5mf, Atp5mg, Atp5mk, Atp5pb,
Atp5pd, Atp5pf, AU019823, Aurkaip1, B2m, Bag1, BC002163, Bex3, Bloc1s1, Brd2, C1d, C1qb, C77670, Calm3, Cct5, Cct7, Cd63, Cdk4, Chchd10, Chmp2a, Chtop, Ciao2b, Clec4a1, Clic1, Cmtm3,
Col3a1, Col6a2, Commd3, Cox5b, Cox7a2, Cox7b, Cox7c, Cpne2, Csrp2, Ctsl, Ctss, Ctsz, Cxxc5, Cygb, D11Ertd717e, Dbi, Ddt, Ddx39b, Dhrs7, Dnaja1, Dnajc19, Dynlrb1, Ecd, Eci1, Eef1b2,
Eef1d, Eid2, Eif1b, Eif2s2, Eif3e, Eif3f, Eif3i, Eif3m, Eif4ebp1, Ephx1, Esd, Etfa, Etfb, Fads1, Fam162a, Fcf1, Fcrl2, Fdps, Fdx1, Fkbp2, Fkbp3, Fkbp7, Fth1, Gadd45gip1, Glrx2,
Glrx5, Gm11517, Gm5523, Gm5766, Gm6578, Gnasas1, Gnb2, Greb1, Grhpr, Grn, Gsta4, Gstp2, H2az1, H2bc7, H3f3b, Hbb-bt, Hint1, Hmgcs2, Hnrnpab, Hoxb3, Hprt1, Hspa4, Hycc1, Hypk, Ifitm3,
Ilk, Iscu, Itm2b, Bri3, Kdg4, Lgals1, LOC102640338, Lonp1, Lpcat3, Lsm4, Ly6e, Lyz1, Lyz2, Mdh1, Mdh2, Mettl5, Mgp, Mgst1, Mmp25, Mpl, Mrap, Mrpl13, Mrpl18, Mrpl27, Mrpl30,
Mrpl33, Mrpl39, Mrpl43, Mrps15, Mrps16, Mrps21, Mrps24, Mt1, Mtres1, Myl12a, Myl12b, Naip5, Ndfip1, Ndufa1, Ndufa13, Ndufa6, Ndufa8, Ndufb4, Ndufb5, Ndufb9, Ndufc1, Ndufc2, Ndufs3, Nelfe, Nfic,
Nme2, Nmrk1, Nmt2, Nudc, Ost4, Pabpc1, Pabpn1, Paip2, Pcbp1, Pcolce, Pdcd5, Pfdn5, Pgam1, Plpp1, Polr1d, Polr2g, Ppib, Prdx5, Prdx6, Prelid1, Psma2, Psma3, Psma6, Psma7, Psmb1,
Psmb3, Psmb4, Psmb5, Psmc2, Psmc3, Psmc6, Psmd1, Psmd12, Psmd4, Ptov1, Ptp4a2, Pura, Rab14, Ran, Rarres2, Rbm42, Rbms1, Rnasek, Rnaset2a, Rnf130, Rpl11, Rpl12, Rpl13a, Rpl14, Rpl22,
Rpl23, Rpl24, Rpl26, Rpl27, Rpl27a, Rpl3, Rpl31, Rpl35a, Rpl36, Rpl36al, Rpl38, Rpl39, Rpl4, Rpl8, Rps11, Rps13, Rps24, Rps26, Rps29, Rps3, Rps4x, Rps5, Rps7, Rps9, Ruvbl2,
Scap, Scn11a, Sec13, Sec61b, Sec61g, Sem1, Serpinb6a, Set, Sfswap, Siva1, Slc25a5, Snrpd2, Snrpe, Snrpg, Sod1, Sparc, Speer4cos, Sptlc2, Srgn, Ssu72, Tbca, Me1, Tcf4, Tecr, Tkt,
Tmem11, Tmem176b, Tmem181c-ps, Tmem205, Tmsb4x, Tomm20, Tomm7, Tpt1, Trp53inp2, Txn1, Txndc17, Ube2a, Vamp8, Vdac2, Wsb2, Ybx1, Ybx3, Ywhah, Zbtb7a, Zcrb1, Zfp1, Zfp503

Down-regulated or lower (303):
Folr1, Hnrnpm, Eif5a, Ywhaq, Cldn25, Actg1, Hsd3b1, Itm2a, Pnrc2, Rpl35, Ddx5, Gm2a, Ypel2, Idh1, Hdlbp, Ephx2, Dock9, Cacybp, Stx12, Trap1a, Psmd2, Mki67, Sgk1, Prkar2b, Ipo5,
Fhl1, Atp11b, Cd81, Csnk1a1, Afdn, Nucks1, Uqcrb, Prdx2, BC023202, Eif5, Dbh, GM20066, Cnbp, Armcx2, Mydgf, Rpl37, Gstm2, Eprs1, Ap2s1, Tnks, Psap, Cd34, Anapc5, Laptm4a, Nppc,
Pclaf, Btn1a1, Ddb1, Tmed2, Itm2c, Tut4, Grcc10, Med1, Cyp11a1, Dynll1, Rps17, Atp5mc2, Gja1, Septin2, Atad1, St3gal5, Asah2, C230062I16Rik, Erg28, Rps27, Stt3b, Spop, 4930566F21Rik, Cox7a2l, Hspd1,
Acadsb, Nisch, Cse1l, Hnrnph1, Lbr, Rps15, Rpl37a, Snrnp70, Gprasp1, Alyref, Hadh, Acvr1, Ccdc184, Tnks2, Pank3, Ddx1, Uba2, a, Ddx17, Ccl21a, Arhgap29, Hmgcr, Rhoc, Khsrp, Rpl41,
Sdhb, Tmem86a, Vdac1, St3gal4, Ddx50, Ndufa7, Fam98a, Serinc3, Serf1, Inhba, Sparcl1, Rps19, Txn2, Ftl1, Tcea1, Jak1, Txnip, Qars1, Serpine2, Pdia3, Csde1, Smoc2, Rack1, Socs2, Soat1,
Ppia, Zp3, Tm9sf3, Slf2, Srsf6, Cyb5a, Zmpste24, Rpl19, Ppp1ca, Gas6, Pebp1, Cct6a, Rpl18a, Atraid, Rpl13, Rsl1d1, Serinc1, Hnrnpk, Cdc37, Rplp2, Nap1l1, Cpe, Snora75, Prc1, Erbin,
Prkar1a, Ptges3, Hsp90b1, Rnaseh2c, Ppp4c, Inha, Itgav, Pan3, Rps27a, Lum, Chordc1, Mat2a, Gm4850, Rps21, Psmb2, Aplp2, Fat1, Stx16, Usp47, Gpx1, Mylk, Ypel5, Ccni, Ptp4a1, N4bp2,
Srp54a, Mgst3, Ythdf1, Glo1, Eif4a1, Tmem167b, Pak3, Copa, Hnrnpl, Ube2s, Lhcgr, Eef1g, Cyp17a1, Rpl10a, Scd2, Snrpb, Ccnl2, Rps20, Cnn3, Kctd14, Ogn, Rplp0, Cbfb, Ahsa1, Erh,
Eif2s3x, BC038331, Rpl6, Rbm7, U2af1, Tsc22d1, Tnni3, GM20253, Arf1, Dnajb4, Srsf5, Elovl5, Srrm2, Skp1, Ddost, Mlxip, Klhl9, Ivns1abp, Ndufb2, Arl6ip1, Pgk1, Sdcbp, Cdc40, Top1, Maged1,
Cdipt, Stt3a, Rhoa, Arfip1, Psmd13, Sc5d, Grem2, Atp5f1a, Nasp, Lpp, RAB1, Cox8a, E330009E22RIK, Cnot1, Dynlt1b, Arpc2, Nktr, Tagln, Ckb, Cd164, Selenos, Cpq, Copb2, Ap2m1, Pfn1,
Rps14, Tcf21, Oip5os1, Sdf2l1, Hnrnpa1, Rpl32, Tfb2m, Prmt1, Jam3, Snd1, Zc3h11a, Hsp90ab1, Ywhaz, Nlrp14, Rere, Edem3, H2-Aa, Actb, Etv5, Sar1a, Rabac1, Calu, Nrn1, Ndufa2, Rps18,
Clptm1, Pdia4, Macf1, Atp6v1h, Irs1, Cst3, Vps35, Fndc3b, Cav1, Hsd17b1, Sqstm1, Tuba1b, Dusp23, Picalm, Smarca2, Actr3, Tceal9, Hspa5, Rab1b, Grb10, Srsf7, Usp9x, C130083A15Rik, Cox6a1, Rpl36a,
Ube2i, Rdx, Swi5
